Organism: Homo sapiens
Source: Enrichr library Sciplex Drug Perturbation Signatures 2025
Set type: genes differentially expressed after treatment with a drug or compound
Resource: https://jaspar.elixir.no/

Up-regulated or higher (497):
ABHD2, ABL1, ABL2, ADCY8, ADCY9, ADGRV1, ADRM1, AEBP2, AGPAT2, AKAP13, AKAP9, ALG3, AMMECR1, AP2S1, AP4E1, APP, APRT, ARFGEF1, ARHGAP35, ARID1A, ARID2, ARL6IP6, ARPC5, ARPP19, ARRDC1,
ATAD2B, ATG7, ATP1A4, ATP5F1A, ATP5F1B, ATP5MJ, ATP6V0D1, ATP6V1F, ATRAID, ATXN2L, BACE1, BAG3, BAZ1B, BBLN, BCAS2, BCAS3, BICRAL, BRD1, BRD3, BRI3BP, BRIP1, BRWD1, CALCR, CAMSAP2, CAP1,
CARHSP1, CCAR1, CCDC170, CCNI, CCNY, CDC25B, CDC73, CDK12, CDK5, CDT1, CENPI, CENPP, CERS6, CERT1, CFAP44, CFAP97D1, CHD9, CHMP1A, CHST12, CIZ1, CLASRP, CLIC1, CLIP1, CLSTN1, CNKSR3,
COA1, COBLL1, COPG2, COX4I1, COX6C, COX8A, CST3, CTCF, CTTN, CUX1, CYB561, CYBA, DCAF11, DCDC2, DCP1A, DCTN5, DCXR, DDX17, DDX24, DDX3X, DEK, DENND1A, DHCR7, DHX29, DIAPH1,
DIDO1, DMXL2, DNAJC5, DNM1L, DNMBP, DNMT1, DOCK7, DPAGT1, DTNA, DYNC2I2, EEF1D, EHMT1, EIF2AK3, EIF2B2, EIF4G3, EIF6, ELP2, ELP6, ENO1, EPHA7, EPS15, ERC2, ESR1, EXD3, EXOC4,
EXOC6B, EZH2, FAM174C, FANCL, FBXL17, FBXO42, FCHSD2, FHIT, FKBP4, FLNB, FNBP1, FNBP4, FNDC3A, FOXK2, FXR1, FZR1, GAPDH, GART, GCN1, GFPT1, GGPS1, GINM1, GK5, GLB1, GLCCI1,
GNA11, GNAS, GNB1, GNGT1, GOLGA2, GPC6, GPD1L, GPHN, GPR137, GPR137C, GRAMD1A, GRB2, GRHL2, GSK3B, GSR, GTF2H3, H2AZ1, H2AZ2, HDAC8, HELLS, HERC4, HID1, HMGCS1, HNRNPAB, HNRNPUL1,
HS6ST3, HSP90AA1, HSP90AB1, HSPA9, HSPB1, HSPD1, HSPH1, HYOU1, IDH3G, IDI1, IFI27, IFI6, IFITM3, ILKAP, INPP5K, INTS3, IPO7, IPPK, IRAK1, ITGB5, JMJD1C, JPT1, JTB, KANK2, KANTR,
KARS1, KDM5A, KDM6B, KHSRP, KLHDC10, KLHL42, KPNA1, KRT18, KRT19, KRT8, LACTB2, LAMA4, LARGE1, LARP1, LGALS3, LGALS3BP, LIMS1, LMBR1, LOC112694756, LONP2, LRCH1, LRCH3, LRIF1, LSM14A, LUC7L,
LURAP1L, LYPD6B, MACROD2, MALRD1, MAN2A1, MAP3K7, MAPK10, MAPK14, MARVELD2, MAST4, MCM4, MCM7, MDGA2, MDM4, MDN1, MED12L, MED13, MED27, MLLT10, MMAB, MRM2, MRPL48, MRPS18B, MRPS34, MRRF,
MSH3, MTCH2, MTSS1, MYL6, MYO19, MYOF, MZT2A, NAA50, NCAPG2, NCKAP5, NCOA4, NDC1, NDUFAF6, NDUFV3, NECAB1, NEDD4L, NEDD8, NEMF, NFATC3, NFE2L2, NHSL3, NOLC1, NOS1AP, NPTN, NQO1,
NRG3, NRIP1, NSMCE2, NT5C3A, NUCKS1, NUP160, NUP210L, OAZ1, OLA1, ORAI2, OSGIN2, P4HB, PACS1, PAFAH1B1, PARD3B, PCNX1, PDE7A, PDSS2, PDZRN3, PEDS1, PGR, PGRMC1, PHACTR2, PHTF2, PIGX,
PIK3CA, PIK3CB, PIP5K1A, PKIB, PKM, PKN2, PLCG1, PLS1, PLXND1, POLA2, POLR2L, POTEF, PPFIA1, PPIL1, PPM1D, PPP1CA, PPP1CC, PRKAR1A, PRPF4, PRRC2C, PRXL2A, PSMA7, PSMB4, PSMB7, PSMD1,
PSMD2, PSMD6, PTPN12, PURB, R3HDM1, R3HDM2, RAB1B, RAB2A, RABEP1, RABGAP1L, RABL6, RAD51B, RAD51C, RAD9A, RALGAPA1, RBL1, RBM10, RBM17, RBM25, RBM6, RBMX, RBPJ, RCAN2, RCC2, RDH11,
RDX, REV3L, RFC3, RGS17, RHOBTB3, RNF213, RNF216, RPL35A, RPS12, RPS17, RPS2, RPS5, RPS6KB1, RRBP1, RRP36, RSL1D1, RSL24D1, SAMD12, SAP30BP, SATB2, SAV1, SBNO1, SCFD2, SEC24C, SEC63,
SELENOI, SEM1, SERF2, SF3B2, SF3B4, SFXN1, SFXN2, SFXN5, SH3D19, SIAH2, SIPA1L1, SLC25A24, SLC30A5, SLC35E1, SLC38A10, SLC44A1, SLC44A2, SLC5A6, SLC71A2, SMC5, SMC6, SMCHD1, SMYD3, SNAP29, SNW1,
SORCS1, SPATS2L, SPG11, SPG7, SPIDR, SPTSSB, SRBD1, SRPK1, SSH2, STARD13, STAU1, STC1, STIL, STX16, STX6, SUMF2, SUSD6, SYCP2, SYDE2, SYNGR2, TAF4, TAF6, TAOK3, TBC1D9, TBL1X,
TBX2, TCAIM, TET3, TFAP2A, THRAP3, TKT, TMCC1, TMCO1, TMEM33, TMEM64, TNFRSF11B, TNFRSF12A, TNRC6A, TOM1L2, TP53, TPD52, TPD52L1, TRIM37, TRIP12, TRNT1, TSPAN13, TTC17, TTL, TTLL11, TUBA1A,
TUBA1B, TUBB, TUBD1, TUBG1, TUBGCP5, TULP3, TXLNA, TXN2, UBAC2, UBE2Z, UBE3C, UBE4A, UBL4A, UBN1, UBQLN1, UBR3, UGDH, UGT2B15, USP32, UTP20, VAV3, VCP, VIRMA, VMP1, VPS13B,
VPS45, VPS72, WDHD1, WDR26, WIPF1, WWC2, WWOX, WWP1, XBP1, YLPM1, YTHDC2, YY1, ZBTB35, ZBTB7A, ZC3H7A, ZFHX3, ZFR, ZGRF1, ZHX3, ZNF367, ZNF703, ZNF804B

Down-regulated or lower (499):
STRBP, CTBP2, RIN2, MAGI3, TFRC, DCAF6, USP6NL, RNF168, UACA, PRKAG1, SETD2, DNM2, DDAH1, KCNK6, SSR1, HLA-E, USP24, EFNA5, UBTD2, GLG1, MROH1, MXI1, CCSER1, RPLP1, RAB10,
CMTM4, NFIA, DSCAM, PHLPP1, LATS2, SGCG, RPL12, NECTIN2, SH3BGRL, CANX, SCD, TCERG1, NACA, NDFIP1, HECTD1, LMNA, NRP1, VGLL4, BMPR2, SKIL, SLC39A6, STXBP1, NPNT, MKI67, BOD1L1,
AGAP1, PRKCE, LLGL2, BBX, PITPNC1, LRRFIP1, RPS25, MAP3K3, EPHA4, RBPMS, TBC1D8, FAM120C, MYO5A, TMEM150C, ARHGAP10, FOXO3, RPS13, LIN7A, PDS5B, GOLGB1, RAB40C, MOB1A, GNAQ, TEX10, PREX1,
ERGIC1, NCOA2, RPL7, SPICE1, PTK2, HUWE1, CAPZA1, ZDHHC20, RREB1, XYLT1, YTHDF2, ABHD12, KLF7, SNX14, ARHGAP17, MYO9A, NIBAN2, CUL3, EHBP1, HMGN1, BASP1, GATAD2A, ITGA2, PCED1B, AGR2,
GSTO2, MIDEAS, PUS7, DST, ITM2B, ATP2B1, RPL10A, OGA, DNPEP, IGF1R, DGKH, NONO, MED13L, FOXK1, RAPGEF1, ERBB3, EIF4B, INTS8, MIPEP, PIP4K2A, HOMER2, PRICKLE2, LTBP1, ATP5F1E, MREG,
COMMD10, SEC11A, PLCB1, LAPTM4A, UBA52, RPL37, SLC1A5, VKORC1L1, GALNT10, CPT1A, RPS29, TRPS1, AKAP10, PDIA3, EIF3H, EGFL7, CEP350, ADNP, GFOD2, RBM47, PCLO, CDC50A, THSD4, SYNE2, RNASE1,
USP9X, TMEM178B, ARID1B, AP2B1, PPP3CA, BRD10, PHACTR4, TOR1AIP2, TMEM164, KAT6B, RPS14, DDHD1, WDPCP, AP1G1, GDNF, SPPL3, ZNF254, EDF1, CDC42BPB, MTG2, RPS11, MAPK6, PIAS1, RTN4, RXRA,
PIEZO1, CLDN3, GRN, FXYD3, RALGPS2, METTL16, SMIM14, PTPRF, NAP1L1, CREB1, CAPZB, CDK13, ACYP2, ATXN2, MYO9B, HIVEP3, DEPTOR, TXNDC11, TBL1XR1, TIAL1, ELK4, STRN3, EPC1, DOCK1, RPL13A,
RAPH1, DNAJC22, CNOT1, BUB1, TANK, TCF12, C1QTNF6, TLK2, DCAF10, CKAP2, EIF3A, PBX1, MBD5, HBS1L, SCARB2, ABI1, TM9SF4, MRTFB, BCAS4, NCOA3, LY6E, AGO3, NF1, EPC2, FARP1,
FBXO11, ARIH1, STARD10, SF3B3, ABTB2, AHCTF1, HIPK2, RPS10, RPL7A, FAM234A, SPTLC2, NCKAP1, AGO2, CSNK1G1, RPS16, DERL1, ITSN1, GREB1, PMEPA1, TFDP2, ROCK2, ANKFY1, DPH6, SYT10, FRS2,
TBC1D1, ZMYM4, TPR, RPS23, PFKP, PAWR, PRKAR1B, IMMP2L, CENPE, IRS1, KDM3B, PABPC1, EVL, ZMYM2, HACL2, TSG101, ARMC9, DCAF7, IQANK1, ANXA4, KAZN, PPP2R3A, AMZ1, HACD2, CFDP1,
CORO1B, HNRNPC, SIPA1L3, AHNAK, NPRL3, TBC1D5, MICU1, MAP4K5, MRPL9, CNOT6, NRCAM, TBCA, ESYT2, VAV2, PARD6B, B4GALT1, INF2, NOTCH3, TMTC2, ATXN1, EIF2S1, ZFYVE16, OSBPL10, SERINC3, CLASP1,
ECPAS, FOXP1, SULF2, TMED9, NHS, FAM222B, DSPP, PUM1, ARHGAP12, FOXJ3, CHD4, SEPTIN9, RPS3, KCNJ3, RORA, SLC7A2, CTSD, NUP153, LNPEP, EPRS1, CDC42SE2, RPL32, PRLR, TMED10, TAF3,
SLC6A4, MBTD1, SNX6, BPTF, GNA12, KDM6A, RPL4, SOX4, ASCC3, TFF1, TP53INP1, TMBIM6, STIM2, RAB6A, RPS19, NEURL1B, PPP1R9A, DIP2B, PDIA6, RPS18, PSMB1, FAM117B, MEIS2, BSG, RPL37A,
MYADM, DOP1B, KDM3A, ACTN1, NAALADL2, INPP4B, CCDC88C, FMN1, LDLR, UPF2, PRDX5, PRC1, EPHB4, POLK, PRR11, RALY, JARID2, NDUFB9, COL4A5, EEIG2, TGOLN2, THADA, VTI1A, VPS53, ANKRD13D,
HSF1, PRKX, PSEN1, S100A11, APBB2, TSC22D1, TPT1, MYO6, QSER1, RPS6, TTC28, FERMT2, HECTD4, SSR2, RPL18, KIF5B, ASPM, PATJ, AZIN1, SPTBN1, YWHAZ, PPHLN1, ZNF654, BMP7, CHLSN,
EEF2, CLCN7, ELOF1, BTRC, YWHAE, SYT1, HNRNPA1, WDR45, LRP11, ALCAM, PPP1R13B, RBM4, KANSL1, ATP9A, PARD3, TRAPPC12, HDLBP, SERINC5, SLC38A1, RPS27, DYRK1A, PSMD5, RTN4RL1, BTBD7, PHF3,
PKP4, SDK1, KMT2A, CKAP5, ASXL2, RNASEK, EAPP, SMG1, CYRIB, NAP1L4, RFX7, PRKAG2, SIN3A, GLO1, PLOD3, BTBD9, GFRA1, DLG1, KCNK1, HSP90B1, SCD5, DLC1, RPL36A, ATXN3, SGMS1,
ACAP2, GCC2, MRPL13, COPB1, LEPROT, CDK19, GMDS, CACNG4, RGS6, ANP32A, MAP3K20, RBM39, ABCA5, ITGB4, XIAP, BAZ2B, GARNL3, MARK3, ABCA12, DTWD2, MAPKAP1, PRKDC, PIK3C2A, RERE, NSD1,
SNX29, PLXNA3, PPP2R5E, TRAM1, ABR, UBE2E2, FAM120B, PSME4, SERGEF, ANKRD11, RPS8, TANC2, H3-3B, DCP2, ZMYND8, MIS18BP1, TLK1, ATXN7L1, RPS4X, KIF13A, HMMR, GTF2IRD1, KHDRBS1, SENP6

Gene set: MCF7 RAMELTEON 1ΜM 24H
